CPC001 PC3 24H-ro 60-0175-10.0
Homo sapiens, Enrichr library LINCS L1000 Chem Pert

Set type: genes differentially expressed after treatment with a drug or compound
Resource: https://clue.io/

Up-regulated or higher (4):
- ZNF862 (zinc finger protein 862)
- IGF1R (insulin like growth factor 1 receptor)
- DPF2 (double PHD fingers 2)
- YME1L1 (YME1 like 1 ATPase)

Down-regulated or lower (5):
NR2E3, PVR, ARMCX6, CASP1, ATXN1
